Set: alclometasone-5752
Species: Homo sapiens
Database: Harmonizome dataset CMAP Signatures of Differentially Expressed Genes for Small Molecules
Set type: small molecule perturbation
Association: gene-small molecule associations by differential expression of gene following small molecule perturbation
Measurement: gene expression by microarray

Increased expression (99):
IDI2-AS1, RRH, SLC6A20, SNCG, PRKCA, ARHGEF16, KCNJ5, SARDH, CACNB1, ITSN1, SYN2, IL2, CTRL, SLC66A1, BTNL3, BCL2L10, PTN, HPCAL4, PTK6, IGHG1, PER1, KDM8, MRC2, FAIM2, ABCG1,
GRIP2, CFHR2, STS, PTPN11, HEMK1, PPP5C, ANGPTL4, ZER1, BTBD18, PLAT, FASLG, GNAO1, EPS8L1, MAPK10, PIK3R3, KIAA0319L, HCAR3, NDNF, HPX, KIAA1549L, PPP4R3A, MT1X, PDLIM5, APPBP2, C11orf16,
RND1, PCOTH, PRKAR2B, VCX2, CBX4, CYP2C9, SYT2, ZNF37BP, FRMD1, CRMP1, CYP2A6, CLEC11A, NEBL, SOCS3, PHOX2A, LIPE, TSC2, NNMT, SNAI2, SMPD2, GSPT1, ARHGAP28, S100A12, NEK11, CALML3,
ZIC3, PTPRR, LAMA4, KLK10, MVB12B, RPL35A, CLUHP3, PDE12, DUSP1, CA5B, TLR2, MMP24, ZFP36L1, BMP2, PTGES, KIT, SEMA6D, C22orf46P, ING4, SCNN1A, ACSS3, HEXA, AAGAB, N4BP2L1

Decreased expression (99):
P2RY6, GABRB2, LOC257152, TESK2, TNFSF15, DNAJC28, DNAI4, FRS3, CYP17A1, DEPTOR, GJC1, ZNF215, AMDHD2, CPPED1, MAGEB2, ZNF428, NFKBIL1, POLR1HASP, DHRS3, FBXL7, MVD, NPHS2, H2AC13, CRLF1, IFNA14,
LSM14B, TRMT2A, KRT9, ZNF230, POLR1F, RHOBTB2, IFITM1, KCTD17, CENPO, CHM, ACKR3, GBX2, CORO2A, C3, MCTP1, ROM1, CTSK, BMP15, SCN10A, SLC14A1, RNF126P1, SOD3, CIDEC, FUT1, COBL,
DENND2D, LRFN3, ERN2, PALMD, CYP27A1, PITPNM1, CCDC88C, VGF, SUGCT, QSER1, CYP2B7P, FBXL15, ARL14, ERMAP, ZNF41, CDKN2D, ACBD4, ZNF768, KRT31, ACAD10, FBXO2, SLC35F6, NPY1R, CCDC186, RPS6KA2,
POTEKP, IFI6, NRTN, PLAAT4, NTSR1, DBNDD1, CPED1, ADGRG2, CHST8, ZFHX3, KIF16B, RHPN1-AS1, CLDN11, GALT, ZNF415, KBTBD4, LOC390998, CGREF1, VCPIP1, EDAR, GPR3, GMEB1, FOXN2, LRP2
